Gene list: SLF1
Organism: Homo sapiens
Source: Harmonizome dataset CM4AI KOLF21J CRISPRi Gene Perturbation Atlas
Set type: gene perturbation
Association: gene-gene perturbation associations by differential expression of gene A following perturbation of gene B
Measurement: gene expression by RNA-seq
SMC5-SMC6 complex localization factor 1 (NCBI Entrez Gene Database, 84250)

Increased expression (241):
FGFBP1, LANCL3, FHDC1, CHRNA6, SLC12A3, CFAP43, TPTE, CCNB3, SSTR5, NOD2, EXOC3L4, RASSF10, CLCA1, PRR9, TINAG, GABRR1, C4BPA, NR0B1, PRDM7, MUC15, ULBP1, NIM1K, OR13G1, LDLRAD2, SLC17A2,
LCN15, SLC36A2, DDX42, ALDOB, INSM1, TUBA3D, SLC39A6, ADAT3, SPOCK2, NAPSA, NR1H4, SLC6A4, CLEC12A, PI16, MAGEA2, DGAT2L6, CEP295, MYBPC3, SIRPB2, RFPL3, UBE2U, TRPV5, BSX, ZNF556, SLC28A2,
ANKK1, TAS2R19, ADH5, TRIM77, CA6, C8orf48, CYP4A11, AFAP1, KCNJ1, PAX8, SMIM10L2B, ARHGAP36, XCL1, TLX2, JCHAIN, OR1R1, ELOVL3, STX11, MLN, SMLR1, NEURL3, SMPX, ADRB1, ASB4, GPR35,
SOHLH1, MCHR1, LOC124902436, OR52P1, H2BW2, SPDYE9, CGB3, SPACDR, CFAP157, ARX, BDKRB1, ZNF385D, LOC124900192, C3orf80, ESM1, RHOXF2, HBA2, ACR, P2RY2, NCBP2L, GPR6, MMGT1, TMEM235, GJD4, SPATA25,
TBX10, CNTN6, LRRN4CL, TMEM119, OR2D3, SBSN, TATDN3, LILRA6, SLC32A1, PALMD, FNDC1, UTS2R, P2RX1, FNDC8, KCNK4, ITGAE, PPP1R14D, C8G, ERICH6, EPO, HTR1B, NUTM2B, GFRAL, IL9R, CALML5,
KIF4B, KCNV1, NR5A1, CHI3L2, EFCAB3, PAGE4, KLHL6, C16orf78, ADORA3, SLC6A12, ANKRD63, SERINC5, TRAPPC10, CSTA, C2CD4A, UGT2B17, SOWAHA, FAM209A, NOG, FIBIN, LCNL1, MAB21L3, TCERG1, DENND6A, ANKRD30B,
TMEM52B, ACADL, CAPZB, GALP, LEP, PSG3, GPC6, EVPL, MPP3, OPALIN, HMX3, ETV3L, TTC24, GCNT3, DENND4C, CHIC1, SLC6A20, PASD1, MAGEA9B, PATE1, GCM1, LRRC38, SIGLEC11, LHB, PRSS33,
TGM4, ANXA8, C5orf46, ZNF648, NEUROD2, NT5C1A, NLRP6, TMEM123, TSPEAR, USP31, PCCA, GDA, CELA2A, EMSY, NIPSNAP3B, H2BW1, HPS5, LY6H, CARD6, RDX, C10orf67, MS4A6E, MPPE1, GMFB, NXN,
VMA21, SMYD5, LIPT1, RSRP1, SRRM5, NFX1, FAM229B, HPD, RASD1, TMC8, NOXA1, VAMP4, SLC9A2, ASB6, ZHX2, NCCRP1, TM4SF20, CETN3, ABCF2, EXOSC4, DENND3, BAIAP2, THBS4, CER1, ARID5B,
PTPN11, TAB3, GGNBP2, SRF, ATP1A3, PLLP, AKAP5, MCOLN1, HOOK3, SERGEF, TTC39A, PIP5K1A, IQCC, UBE3A, WDR18, GTF2E2

Decreased expression (104):
RUNDC3B, ADRA2B, PAQR6, SLF1, EIF4A1, RNF222, PCP4L1, KCND3, EVI2B, TESK1, BCL2L14, BRINP3, GCKR, AP2S1, HAS1, DDOST, MIS12, RIOK1, RSPH1, RAMP3, WAS, LGALS4, PSD2, HIGD1C, TRIM17,
LACC1, PCDHGA9, TSEN2, IMPG1, SMC2, SCN7A, RUNX3, PLEKHA1, PRKCB, ARHGAP4, VCF2, ERAS, SARAF, USP26, ENTHD1, CYTIP, ACP7, RTBDN, CALR, SLC17A8, LRRC49, FLRT3, GHDC, ZFP92, ERICH6B,
ZNF750, PCDHGA6, FANK1, EPHA10, IGIP, FBXO40, HLA-DQA1, EXOSC1, MT1X, NBPF8, NADSYN1, NUDT16L1, CDR2L, ID3, ORMDL1, EYA1, ADGRG6, NHERF2, RAB11B, APOE, TRPC3, PLBD2, SDE2, DNAH1, ZNF597,
TIGD3, TGM2, RPS12, GRAMD2A, DPCD, CAVIN1, MBTPS2, SFXN2, ESRRA, WDR11, LOXL1, ZBTB35, AAK1, OCIAD2, RESF1, F2RL1, DDX39B, C17orf67, RIC8B, NEK1, ALCAM, ATP5F1D, SNRPD3, TCTA, LPAR4,
CCDC88B, AP1M2, HAPLN4, CRB3
